Organism: Homo sapiens
Source: Harmonizome dataset Tahoe Therapeutics Tahoe 100M Perturbation Atlas
Set type: drug perturbation
Association: gene-drug perturbation associations by differential expression of gene following drug perturbation
Measurement: gene expression by RNA-seq

Increased expression (100):
FN1 NAMPT FNDC3B DCBLD2 ITGB1 MYH9 SPARC ELL2 EDIL3 HIF1A PHLDB2 TENT5A PLOD2 MSN STAT1 RB1CC1 VCL RTN4 ZNF292 DLG1 SPTBN1 ARRDC3 UGCG SMAD3 CTNNB1
MYOF VMP1 EEF2 SERPINE1 MKI67 HSP90AB1 PABPC1 THBS1 FLNB NRIP1 BICC1 CD44 DST UBA6 VCAN TXNIP JMJD1C AHR NAV2 EEF1A1 ANXA2 IGFN1 CENPF GBE1 KLF7
PARP14 PDE10A OGA NR3C1 MX1 SYAP1 IFIT3 TOP2A IL6ST BNIP3 NFKBIZ NDRG1 CCNL1 TNIP1 DUSP5 USP9X NCOA7 IFIT2 TFPI TNS3 ARF4 LAMP2 OSMR YWHAZ EIF2AK2
PRKCSH BCLAF1 LOXL2 CDCP1 TGM2 ANLN PLPP3 IL1RAP SFTPA2 SDC4 GALNT2 PPARD LDHA ERRFI1 NPM1 CKAP5 SH3BP4 APLP2 LRRC7 BCAR3 BIRC2 XRN1 KLF6 TXNRD1 POLR2A

Decreased expression (100):
VIM, HMGA2, FRMD4A, IGFBP3, IER3, CDH13, GLIS3, HLA-B, TPT1, HSPA5, INTS6, IQCJ-SCHIP1, KCNMA1, AGAP1, HSP90B1, TMSB10, PAPPA, TMEM132D, FTL, RAB7A, AFF3, NAP1L1, TMSB4X, FRMPD4, ARFGAP3,
CANX, GNB1, ZCCHC7, RPS24, EGFR, MAGI2, PTPRK, SQSTM1, IARS1, DIAPH2, HDAC9, HERC4, NEDD4L, COL5A1, P4HB, GRIN2A, RPL23, SLC35F3, ZSWIM6, AKT3, SFRP1, RPS6, CALR, SPDYA, RPL35A,
CCBE1, COL6A2, RPLP2, SAMD3, SOX5, CTSD, HLA-A, MORF4L2, ABI3BP, MARCKS, RPL37A, MACF1, CLMP, PLIN2, ACTG1, MED13, UBE2E2, RPL9, FBXL7, DTNA, NRN1, DDIT3, TBCA, RPS8, RABGEF1,
OSBPL8, ZFAND3, CUX1, ARID1B, DENND2A, RPS21, ITPR1, TULP4, UBASH3B, EIF4G3, AKAP12, RPLP1, LSAMP, ADAM12, DLGAP4, FMNL2, CTBP2, PTMA, CDK13, RPS23, IMMP2L, ARIH1, DUSP10, GNAS, SDK1

Gene list: Tirabrutinib_SNU-423
Tirabrutinib perturbation in SNU-423 cell line (Tahoe Therapeutics)
